Identifying Calcium Channel Blocker GSE129793 1
Homo sapiens, Enrichr library RNAseq Automatic GEO Signatures Human

Study: GSE129793
Set type: genes differentially expressed between conditions of a GEO RNA-seq study

Up-regulated or higher (250):
TRIM56, CYSRT1, PCDHA5, TMEM54, HERC2P8, SLC22A11, LNX2, RP11-586D19.1, CHRD, NBPF14, ZBTB8B, ABCG1, CACNA1A, KRT18P34, SLIT3, ZNG1F, SUMO4, CDH7, CRACR2A, RP11-730A19.5, SLC35E1P1, CYP3A5, RP3-461F17.3, BFSP1, LDHC,
ITGB4, SRD5A1, ABCA9, ADAM28, SLC13A5, LONRF2, GP6, RGS20, CYP17A1, HMGB1P21, AL023806.1, ABI3BP, CCL22, ANKRD23, ADAMTS9, APOL6, GABRP, CFAP58, ATAD3C, TMEM154, SPATA12, SLC11A1, SHOX, MAPK13, NEURL1,
TTC21A, ITGAX, TPK1, RP11-309L24.4, ANKRD44, OPRD1, CES4A, CYP4F25P, SYCP1, CDRT4, ZNF826P, PATE2, MOCOS, AF111168.1, FAM227A, ABCA8, MUC5B, LRRC74B, GAS2L1P2, SACK1B, ZCCHC4, GALR1, RP11-229P13.2, SLC19A3, RP4-800G7.2,
KRT18P5, PTCH2, SNCAIP, SVEP1, XBP1P1, GTF2IP20, PCDHGB5, CEP126, RP11-561B11.2, DCLK3, PAPOLB, KREMEN2, CEACAM19, GOLGA2P5, METTL15P1, U2AF1, BMPR2, TESPA1, AC010287.1, PCDHA3, DRC12, IRGM, HSD17B2, ANKRD20A1, C2CD4C,
ZNF714, ZNF337, PSMD10P1, FAIM, FBXO36, BNIP3P28, TTLL3, MYORG, ROBO1, FTCD, APOL1, PAN3, TET3, BEAN1, CACNA1C, RPL21P135, RP11-977G19.10, CHRM5, ANGPTL1, RP11-167N24.3, RP11-56B16.2, RP11-15K19.2, RASA2, SPN, CCNO,
ZC3H11D, FNDC9, FAM20A, PARD3B, RP11-677M14.6, ZNF570, RP11-317B17.4, ADAMTSL3, ZNF154, LRRK1, PCDHGA12, SCGB3A2, KLC3, TMC7, CTD-3105H18.18, KMT2D, CD37, DNM1P47, NXPH2, CXCR2, H3P16, ULK4, AKAP3, FAM186B, RPS2P45,
FCRL3, ALOX12P2, MINDY2, PPM1L, KSR2, FREM1, DMD, RP1L1, HS3ST5, LRRC66, C8orf34, IGFL4, NPIPB5, NBPF20, ABCB5, TMPPE, LPP, CHKA, NPAP1, CEP112, RP11-10O17.1, DIPK2B, C4B_2, STAG3, TCF23,
SMG1P3, GTF2IP13, COLGALT2, HAP1, SLC22A4, MYCBPAP, PLAC8L1, RPH3A, PHKG1, MPV17L, UBE2Q2P2, BMS1P17, ZC3H12D, RAD51D, C4BPB, GTF2IRD2, PCDHA14, SPDYE16, ELAPOR1, KCNJ6, CCL16, PPT2-EGFL8, AP003068.18, TMEM266, SLC38A4,
CHRNA7, CNTNAP3P2, CHURC1-FNTB, DNAI7, TATDN2P2, CMSS1, SSTR2, RBM22P2, ZNF846, ZP3, ZNF804A, PCDHB1, CEP15, IL33R, BMS1P1, SERPINA10, DIP2C-AS1, PLXNC1, ACTG1P3, AC006116.20, BAALC, CICP27, TNFRSF13B, LRP5L, GPR75,
SLC25A39P1, RP11-98J23.1, FBXL18, CDK3, OR7D2, FANCA, CATSPERH, INO80D, SPDYE6, LDHAL6A, NPHP3-ACAD11, NPIPA7, KLHL10, LINC00431, ZC3H12B, ADAMTS13, TTC22, NT5C1A, CHKB-CPT1B, HERC2P5, RGPD5, SERTAD4BP, RP11-274B21.3, RP11-347C12.1, RP11-44F14.1

Down-regulated or lower (250):
SLC25A4, FAM107A, SEPTIN6, LDHAP4, PRSS12, C15orf61, RP11-305M3.2, RASL12, C11orf96, PTH1R, TXNIP, SEPTIN4, RNF5, CLCNKB, ATP5F1B, RASL10B, AL049829.1, CPT1B, BZW2, ENO2, GPX3, MRPL34, POLRMT, TUBA1C, DNAJC4,
BPGM, COX6A2, AL358113.1, SPINT1, SPTSSA, ZBTB7B, UBC, PTPMT1, PHACTR3, CTD-3138B18.4, TMEM134, PLCL2, CSRP3, DDN, AC010970.2, TPI1, SLC12A7, FASTKD4, ODAD3, COL21A1, GOT1, NDUFS7, VEGFA, TNFRSF11A, GRPEL1,
RAB38, IL31RA, NDUFB10, PGM1, SPECC1L-ADORA2A, FRG1, GPI, GSTM4, ARC, MZB1, TEX15, LSMEM2, FBXO2, PBK, AC006449.2, GLA, EEF1A1P5, FABP3, RNF103-CHMP3, H1-4, EEF1A2, SUCLG1, CORO1A, ADIPOR1, TRAK1,
MSI1, GDF2, SYCP2, MRPL37, SMAP2, INPP4B, HOPX, RXRG, CD34, CDCA2, SOSTDC1, SGCG, XBP1, PKM, PFKP, GMNN, PNRC1, LMTK3, YBX3, PTGDS, ITGA5, UQCRC1, LINC03040, SCO2, RP11-162P23.2,
TNFRSF6B, LA16C-306E5.2, SFXN4, AURKA, SLC39A14, TXN2, ERCC1, NDC1, RAB3A, AL135787.1, TMEM176B, CS, IDH3A, RAB17, FAM174A, XIRP2, HSPB6, ALDOA, SLC41A3, RP11-574F21.3, AC068533.7, PRDX2, RRAD, TNIP1, H1-5,
RP11-124L9.1, MYL2, EEF1AKMT2, CTC-554D6.1, LSM12P1, UCP2, GDF15, NDUFB11, PRR5L, PPP1R35, TRMT10C, PGK1, DHRS7C, VIPR2, ETV5, ZMYND12, RP11-108O10.8, TMEM102, SP6, LL0XNC01-240C2.1, CIB2, VDAC1, MASP1, EEF1A1P13, H2AC18,
ATP6V1G2, PMS2P6, S100A6, FAM131C, ECH1, CCNI, EVA1B, PLOD1, CLCNKA, ACADS, SDHA, JTB, GGACT, ATP2A3, FGF1, RPL8, STBD1, MCUR1, VEGFB, PPIF, NDUFS3, MT3, DUSP7, AC002310.11, LZTS1,
CEP164P1, DNAH2, MTFP1, AC007325.4, HK2, COX5A, CYB5R1, NDUFV1, MDH2, ENO1, RPLP0, CNOT11, DMTN, CTSB, TUFM, RCCD1, TMEM86A, ATP1B4, SLC25A3, ATP8A1, ZFP3, KIAA0040, NOSIP, HCCS, BCRP2,
B3GALT4, RPL39L, LDHA, UQCC4, AC010547.9, TMEM176A, APLN, CTC-435M10.3, VDAC2, MDP1, ADGRE5, ENO3, MRPL2, TRNP1, PLA2G15, LL0XNC01-116E7.4, TSSK6, MYOZ1, ARHGAP45, NRAP, AL022067.1, CLDN6, DYNLT3, MCRIP2, SLC6A8,
DDTL, FMN1, SELENOK, MACROD1, GAPDH, HYAL3, ZNF358, AMD1P3, COL6A4P2, NMB, NXT2, INO80B, HNRNPA3P6, GNG7, GM2A, C1QTNF1, ACP4, UBALD2, AC006449.1, DLAT, SH3TC1, CDPF1, HSF1, GPR22, C10orf71
